Rat femur 6 weeks vs 52 weeks GDS509 aging:262
Rattus norvegicus, Enrichr library Aging Perturbations from GEO

Study: GDS509
Set type: genes differentially expressed between older and younger samples
Resource: http://www.ncbi.nlm.nih.gov/geo/

Up-regulated or higher (326):
Arrb2, Smarcd2, Hba-a3, Ca3, Ndufa8, Scd, Fth1, Nrgn, Ppp1cb, Furin, Ltbp1, C1qb, Gns, Ceacam1, Adissp, Gabarap, Sult1a1, Arpc4, S100a8, G6pd, Itgb1, Ctss, Cox8a, Lyz2, Cat,
Prg2, Csde1, Cdo1, Mmp9, Rps25, Ucp2, RT1-A2, Racgap1, Prkar2b, Prnp, Ywhag, Psmd11, Idh2, Ppp2r5a, Rpl36al1, Alad, Pygm, Psmd4, Ndufb4, Pdlim3, Sod1, Tspo, Rps3a, Spint2, Cma1,
Hnrnpk, Nnat, Pf4, Tuba4a, Tcap, Lgals9, Rps17, Np4, LOC100363671, Hnrnpa2b1, Myl6, Churc1, Xdh, Rab11fip3, Hagh, Ighg1, RT1-CE16, Rgcc, Rack1, Gnai2, Srsf5, Lpl, Stk10, Cyba, Cd151,
Pex14, Ppp1cc, Cfd, Rpl36, Plekho1, Uaca, Hnrnpab, Ppia, C3, Itga2b, Fhip2a, Pgam1, Rps3, Psmb4, Slc7a5, Pfn1, Ccndbp1, Hbb-b1, Arpc1b, Rsad2, Mycbp2, H2az1, Lypd8l1, C5ar1, Rps14,
Cox4i1, Lta4h, F2r, Tma7, Trim54, Ezr, Gstp1, Ginm1, Gpx1, Copz1, H2az2, Ptp4a1, Rpl11, Hadhb, Mcpt8l3, Gipc1, Gpx4, Higd2a, Psmb1, Prdx2, Spn, Vamp3, Clu, Plek, Stk38,
Fcgr2al1, Dhfr, Hmbs, Ndufv2, Hspb6, Nme1, Lcn2, Spta1, Aprt, Epor, Cnbp, Tubb4b, Rps19, Epb41, Rhd, Septin5, Pttg1, Becn1, Napa, Oaz1, Rgs14, Papss1, Bax, Ap1s1, Fmo1,
Atp6v0c, Prr13, Gsta1, Vsir, S100a9, LOC687048, Pcna, Rbp4, Myl12a, Cpsf4, Defa5, Psmb5, Atosb, Nek7, Eif4a2, Alas2, Ftl1, Slc25a51, RT1-CE12, Slc3a2, Gabarapl2, Fabp4, Hp, Lipe, Ctsb,
Cd36l1, Cfp, Npm1, Ywhah, Metap2, Rps2-ps1, Lgals3bp, Rps15, Uba52, Tf, Alox5ap, Gata1, Klhl41, Mgst2, Glul, Cdc37, LOC683399, Scn1b, Ppif, Auh, Atp6v0a1, Myl9, Bnip3l, Taldo1, C4b,
Pla2g2a, Sncg, HBA1, mt-Nd5, Scamp2, Hmox1, Cdc42, Gng10, Tap1, Acsl5, Ube2b, Ptgs1, Arf5, Ndufb9, Arl4a, Lgals3, Tecr, Aqp1, Asb2, Rps23, Fabp6, Hnrnpa3, Mpc1, Ncoa4, Dynlrb1,
Pfkm, Rt1-ec2, Ap2m1, S100b, Rpl7a, Padi4, Rap1b, Sh3gl1, RT1-Cl, Rpl22, Mapk14, Trappc1, Ppox, B4galt6, Ratnp-3b, Cox6a1, Ctdsp1, Rps24l7, Cxcl14, Park7, Tkt, Lims1, Fen1, Hnrnpu, Igkvl5,
Gaa, Ubc, RGD1564318, Hprt1, RT1-T24-4, Pkm, Mmp8, Ppp1ca, Hsp90aa1, Ybx3, Rpl10a, Urod, Rab10, RT1-DOa, Mgst3, Slc4a1, Vps4a, mt-Nd2, Nudt4, LOC100363434, Ccng1, Hmgb2l2, Fau, Rpl32l3, Mt1a,
Thrsp, Anxa1, Psma6, Hnrnpf, Dapk2, Hsd3b7, Cox4i2, LOC366772, Stmp1, Ca2, Dgat1, Pomp, RT1-Da, Cd36, Rps8, Sdcbp, Ndufa9, H19, Cd82, Cyb5a, Rpl37, Txnip, Mcm6, Atp2a3, Emb,
Ctbp1, Cdc25b, Sri, Mgst1, Irf7, Kcnj11, HIAT1, Mapk3, Myl12b, Tcp11l2, Ubb, Aldh2, Fcgrt, RT1-S3, Flot1, Rplp2, Npy, Ralgds, Ceacam4, Psap, Selenow, Fis1, Cryab, Ndufb6,
B2m, Tspan8

Down-regulated or lower (273):
Pebp1, Dlg4, Mmp14, Arpc5l, Cpe, Crtap, Mdh1, Cd79b, Cox6b1, LOC501503, Atp5f1c, Ssr3, Omd, Fabp3, mt-Cytb, Id3, Hist1h2af, Nfix, Coxfa4, Ctsk, Tnnc2, Hsp90ab1, Ctsh, Tpm2, Rpl28,
Col3a1, Rpl8l1, Gpx7, Myh3, Lox, Myadm, Tspan3, LOC361942, Lamc1, mt-Co1, Atp1b3, Slc35b1, Fyn, Timp2, Mdh2, Acan, Rpl35, Serpine2, Pmepa1, Mgp, Gstm2, Rpl12l2, Rcn3, Tnnt3, Gdi2,
Hbbl1, Dgkz, Ptma, Ccnd2, Calm2, Igfbp6, Nnt, Acta1, S100a10, Ddx3x, Col1a2, LOC499355, Zfp106, Pgk1, Pitpna, Rpl13a, Rpl14, Alox15, Ctsl, Dynll1, Rps18, Rps9, Slc25a4, Rpl31, Mmp13,
mt-Nd4, Col5a1, Alpl, Acp5, Dnm1, Rps21, Gpc1, Col12a1, Rpl15, Acaa2, Rps29, LOC100362110, Tmsb10, Cyc1, Casq1, Cd200, Atp5mc2, Ckmt2, Vdac1, Rpl18a, Grb10, Eef1a1, mt-Nd1, Myh7, Timp1,
Aldoa, Ckm, Dhrs7c, Neb, Thy1, Mtdh, Uqcrc2, Myl2, Gpd1, Anapc5, Rpl5, Kctd13, Ago2, Rpl19, Cacna1s, Loxl1, Rpl18, Nphp1, Myh6, Crp, Eef1g, P4hb, Cnn3, Atp2a1, Myl3,
Flnc, Srpx, Rps6, Akap12, Cd72, Cox7a2l, Crip2, Slc25a3, Gnas, Ptn, Sec61b, Csrp3, Ptgis, mt-Co2, Myl11, Snrpel1, Col11a1, Pvalb, Sparc, Asph, Tsc22d1, Arf1, Myh2, Cpz, Rps12,
Ndufc2, Cst3, Eif4g2, Zfp36l1, Klhdc3, Txn2, Mmp2, mt-Atp6, Serpinh1, Cycs, LOC100361879, Rpl8, Atp5f1b, Kif4a, Nme2, Ldb3, Acadm, Ibsp, Pdpn, Cxxc5, Prss35, Sdha, Rps11, Schip1, Atp5mc1,
Serinc1, Capn6, Plod2, Fxyd1, Fn1, Ttc3, Plec, Atp5pf, Spp1, Actg1, Atp1a1, Cgref1, Atp5po, Rps2, Ndufs5, Tpt1, Bglap, Atp5f1a, Vim, LOC499182, Actb, Dcn, Col5a2, Rpl24, Ybx1,
Metrnl, Mybpc1, Rpl23, Cd24, Calr, Rpl26, Bgn, Btg1, Rpl27a, Tmem214, P3h4, Tomm6, Cd81, Anxa5, Eef2, Cacna2d1, Hdlbp, C1qtnf6, LOC100366233, P4ha1, LOC100362049, Cox8b, Ndufa3, Tnc, Mrfap1,
Atp5f1d, Cox5a, Tubb5, Eln, Lgals1, Tnn, Rpl23a-ps20, Cd63, Suclg1, Thbs4, Tnni2, Naca, Pcolce, Mfge8, Gpx3, Atp5f1e, Postn, Eef1a2, Rpl10, Aspn, Col1a1, Acta2, Actc1, Igh-6, Ak1,
Mt3, Cox6a2, Pcbp4, Rpl19l4, Fgfr1, Actn2, Gng5, Myl1, Tmbim6, Mybpc2, Idh3g, Myl6b, Rpl29, Rpl6, Myh1, Lum, Fstl1, Uqcr11, Bsg, Anxa6, Arf4, Macroh2a1, LOC100361259
